CRCGN010_HEPG2_24H:F22
Homo sapiens, Harmonizome dataset Carcinogenome Chemical Perturbation Carcinogenicity Signatures

furfural 4.85 um perturbation at 24 h in HEPG2 (Carcinogenome)

Set type: small molecule perturbation
Association: gene-small molecule perturbation associations by differential expression of gene following small molecule perturbation
Measurement: gene expression by L1000 assay

Increased expression (18):
P4HTM PRKCH PRR15L CXCL2 PNKP COPS7A MAP7 CLPX VPS28 ADGRE5 PLS1 PPARG GPER1 MLLT11 CEBPZ SOCS2 MEST HLA-DRA

Decreased expression (16):
- OXA1L (OXA1L mitochondrial inner membrane insertase)
- GNAS (GNAS complex locus)
- ZDHHC6 (zDHHC palmitoyltransferase 6)
- TMCO1 (transmembrane and coiled-coil domains 1)
- MRPS2 (mitochondrial ribosomal protein S2)
- UGDH (UDP-glucose 6-dehydrogenase)
- LDHD (lactate dehydrogenase D)
- DNAJA3 (DnaJ heat shock protein family (Hsp40) member A3)
- IDH1 (isocitrate dehydrogenase (NADP(+)) 1)
- ITFG1 (integrin alpha FG-GAP repeat containing 1)
- HMGCS1 (3-hydroxy-3-methylglutaryl-CoA synthase 1)
- MAP4K4 (mitogen-activated protein kinase kinase kinase kinase 4)
- DERA (deoxyribose-phosphate aldolase)
- TRIB3 (tribbles pseudokinase 3)
- IARS2 (isoleucyl-tRNA synthetase 2, mitochondrial)
- CCNB1 (cyclin B1)
